Gene set: FAM117B
Species: Homo sapiens
Database: Harmonizome dataset CM4AI KOLF21J CRISPRi Gene Perturbation Atlas
Description: family with sequence similarity 117, member B.  (NCBI Entrez Gene Database, 150864)
Set type: gene perturbation
Association: gene-gene perturbation associations by differential expression of gene A following perturbation of gene B
Measurement: gene expression by RNA-seq

Increased expression (277):
RNASE1, SUN3, DNAH1, MEIOB, IRX1, VSTM2A, AMH, KLHL35, ZBBX, NWD2, TMEFF2, CPZ, C22orf42, CCR3, PCDHGA5, ZCCHC18, MYOM2, CELA3B, LRRIQ3, C10orf105, FXYD2, PNMA8B, BTNL8, RIN1, INSL3,
ZNF536, TMEM61, ELAVL4, TGM2, NLRP1, KCNJ10, CDH26, MYO16, RNASE9, ETV7, PRB2, EMCN, TMEM229A, ABCA4, CIB3, ACTL10, PRDM1, WAS, SLC9A2, TRAM1L1, MYH15, PSMA8, NHLRC4, TEX38, SLX1A,
XCR1, AHSG, S1PR4, DSG1, ANPEP, GHRH, NXPE4, CD22, GGT5, PTPRB, DIO3, UCN, HCRTR1, UGT1A8, EPPIN, ABHD16B, IQCJ, SGPP2, ZNF285, TMEM191B, AADACL4, SCGB3A1, PRICKLE4, ZNF503, CSRP3,
CHRND, COL20A1, OR52H1, XAF1, IGFL3, SPINK4, SPINK6, P2RY6, NPSR1, F7, TDRD6, SLC28A2, KCNE1, PSCA, CRX, ACVRL1, LRRIQ4, NPIPA8, SFTPD, PTGFR, APOA2, SSMEM1, SIGLEC6, RSPO2, GRIA2,
SLC22A11, SHCBP1L, FCRL5, SCARA5, OR2A7, TMEM86B, CALHM1, P2RX3, EMILIN1, GJB5, TEX12, FSHR, MPIG6B, UTS2B, SLCO2B1, CTXN3, CPLANE2, CER1, JAML, AKNAD1, SLC6A12, HUS1B, MAMLD1, CRHR1, ALOXE3,
SSC5D, CABCOCO1, FGG, TMEM225B, SLC25A31, NKX6-2, SPMIP11, PLA2G2C, CIMIP2B, CNR2, ZPBP, BHLHA15, GOLGA8T, MOBP, RIBC1, STPG3, AGAP2, B4GALNT2, CLEC20A, HIGD2B, SMIM45, H3C13, CD27, MOS, TCEA3,
LCP2, C9orf50, C4orf50, FAM228A, MYPN, ABHD1, NHLH1, PROC, WDR64, GABRD, PRRX1, MS4A5, PABPC1L2A, MT1A, GH2, NPIPB8, PIK3C2G, ADGRF4, SLC7A4, PSORS1C2, PLGLB1, MLN, MORC1, APBA3, RAD51AP2,
KLHL6, VSIR, CXCR6, S100Z, GET4, NOX1, GGTA1, HAO2, GBP6, VN1R1, CABP7, KRT3, KRT80, EBF3, CCL27, KCNK9, CH25H, PLPP4, KCNE3, CLIC2, CFD, HSPBP1, MDM2, CIDEB, LRRC75B,
TIGD1, PPCS, ZNF90, KRCC1, APC2, RHOV, TP53BP1, SERTAD4, DIP2C, GOLPH3, AHRR, NAA80, NANOGP8, BMP8A, SIRT2, SCX, ASMTL, P3H4, SPATS2, LETM2, B4GAT1-DT, EBF2, PRKAG2, TMEM204, VTCN1,
SVEP1, ARFGEF3, IL1RAPL1, TARS3, RPN2, TPRG1L, DDX52, ZFP90, PLAUR, ACRBP, NOTCH2NLB, DISP2, EPHA7, ATP6V0C, APCDD1, CDH6, MAGI2, APPL1, PTCD2, DENND4B, IFI30, SEMA3F, STAT4, KRABD2, MTERF2,
RAPGEF4, RHBG, RAB38, KDM5A, CBL, SAR1B, USP4, SESN3, MEAK7, KLC4, ABHD17C, ZNF75D, ARK2C, IWS1, AKAP13, TBC1D23, ABITRAM, TMEM178A, DNMT3B, ZNF652, SLC38A7, GSK3B, PDHB, HSF1, MINDY3,
AGPAT2, STON2

Decreased expression (121):
STX1A, CAPN3, MROH6, MYOZ1, FAM178B, PYDC1, ALG1L2, ZNF471, TMEM52, CRISPLD2, MMP26, KCNAB3, IKZF1, PTGER3, CATSPERD, COL6A3, PLPPR4, LHFPL7, FSD2, SLC22A6, LRG1, PPP1R3C, IFITM10, HPD, SLC47A2,
LONRF2, DSG3, INCA1, FAT2, TMPPE, SLC2A7, GSG1L, FGF9, SMCO1, RGS22, EMP1, ADAM11, ARHGEF33, GBGT1, FOXJ2, DRAP1, APP-DT, FAM163B, H2BC7, AQP11, TIMM13, MAD2L2, ZBTB49, GRAMD2B, MON1B,
RPLP1, ERMP1, NOP9, C1orf115, SMIM15, AEN, TARDBP, ZNF546, ERICH5, MCF2, NPIPB6, TMSB15C, PCSK1, GAB3, ENOSF1, LHFPL5, VPS36, CSRP2, COPZ1, SKIDA1, AP3B1, VOPP1, COL23A1, SDCBP, NXT1,
TAFA1, SPACDR, MAP1S, NTPCR, PSMB3, GNAI3, NPIPB12, ZC3H12C, TMEM259, NSUN4, RPL8, RAB3GAP2, BEX1, HACD2, EEF1B2, SEMA5B, PPP1R26, PTP4A3, UEVLD, SLC35F3, R3HCC1, TMEM192, PEBP1, KIAA2013, RPL39L,
UBE2I, RPS21, SLC25A42, TBL1X, RIT2, FAM76A, GNB1L, RAB3B, MOAP1, WARS2, SLC25A17, PABPC1, NOP58, ABCF3, SHISAL2B, USP51, MPDU1, MSL1, LIN7A, METTL18, ARHGEF12
